Organism: Homo sapiens
Source: Harmonizome dataset LINCS L1000 CMAP Signatures of Differentially Expressed Genes for Small Molecules
Set type: small molecule perturbation
Association: gene-small molecule associations by differential expression of gene following small molecule perturbation
Measurement: gene expression by L1000 assay

Increased expression (51):
STK10, H2AC6, SEZ6L2, GAL, AMDHD2, RAB31, SNX10, IGF2BP3, CLEC2B, HES1, ABCA1, SPON1, CD44, RTCA, CHI3L1, TCN1, MECOM, STX1A, OSBPL3, MME, CXCR4, S100P, GDF15, RARRES1, H2BC12,
CRABP2, CYP4B1, CHST1, H2BC5, MMP7, WSB1, ABCG1, KAZN, IFRD1, DCLK1, TBX3, GATA2, DDIT3, COL6A2, RGS2, CA2, DUSP6, BHLHE41, DKK1, GPM6B, ATP6V1C1, NELL2, KCNK1, 1060P11.3, LCN2,
MMP9

Decreased expression (92):
HLA-F, CYP1B1, TNS1, TNS3, BTG1, TUBB2A, SOX4, RPS4Y1, THBS1, KCNE4, MGP, LOXL1, TUBB4B, CYTH1, GSTA1, ATP1B1, NEDD9, FGG, FGA, HLA-B, MYCN, LAPTM4B, HMGCS1, DMD, CYB5A,
CYP51A1, EIF1AY, TNFAIP3, DDX3Y, P4HA2, SUCLG2, CREB1, IGFBP7, SRSF6, PTP4A3, SPAG4, IDI1, THAP11, LRIG1, NREP, EDN1, HILPDA, CXCL12, CCL2, DPYSL3, TM7SF2, UBE2C, LMNA, DPT, INSIG1,
ZBTB38, ALDH6A1, S100A10, DEFB1, LANCL1, CDCA4, CYFIP1, TFAP2A, SQLE, CCNF, LMCD1, NGRN, IGFBP5, ALDH3A1, SULF1, AHNAK, TUBB, FN1, IL6, CD9, ALB, ACTA2, CBR3, WFS1, SLC16A7,
DDX17, IDH2, AQP3, GATM, CCNE2, C3, H2AX, TMEM14A, EGR3, LBH, STATH, THBS2, EGLN3, AK4, MSMO1, PEG10, NFKBIA

Gene set: BRD-K90382497_GW-843682X_HA1E_24_h_10_um
